# GATA5 KO MOUSE GSE47425 CREEDSID GENE 77 DOWN

Organism: Mus musculus (genes given as human orthologs)
Source: ChEA3 benchmark signatures
Content: genes that go down after a single transcription factor is knocked out, knocked down or overexpressed (GEO study)

Genes (321):
AHSA2P, CLDN25, RNF167, DNAJC3, ATP5F1B, ZKSCAN3, IRAK2, RNF125, CPEB1, UBE2S, PHF10, PKN2, C1QC, HYAL2, TFEC, TNXB, AGO2, SCUBE2, SLC4A2, BNC1, ADIPOQ, SLC29A1, MATN4, SFTPB, ZFPM2,
RABGGTB, PPRC1, BCAM, ATP6V1F, DNAJB1, CLDN18, USP12, FCGR3A, GABARAP, BST2, VCP, AAMP, CCNK, STARD10, ZCCHC24, CEMIP2, SERPINH1, NOS3, AP2S1, MRPL18, HSPA1B, MRPL45, SSR2, TSPAN4, ATG101,
FAM13A, FN1, FBLIM1, KLHL42, NFE2L1, GLMP, PUS7, TIE1, MUC16, EIF5A, H2BC13, KARS1, METTL24, S1PR1, SCOC, PPP4C, PANK3, MBD1, DAPK1, PKD1, ACOT1, SELENOK, MYL9, UBN1, ADAP2,
GET3, HSP90B1, HEPACAM2, ZC3H11A, FBXO30, DBT, TPPP3, GPC3, SP3, CDC42EP1, SLC61A1, DYNLL1, THBS3, NPR3, PAMR1, BSG, ACVRL1, GATA5, NT5DC2, ANG, MFAP4, ECHS1, HILPDA, DRAP1, CEBPA,
ALDH1A2, RBP1, UPK3B, STBD1, UBXN1, TIMM13, FXYD1, ST3GAL2, MLF2, CHCHD2, KMT2A, EIF3B, CDKN2D, BMPER, B4GALT4, GRIA1, CTSZ, ORMDL3, SH3GL3, CTSD, SPNS1, RASIP1, WWTR1, MRTFA, PHAX,
MRPS18A, GPIHBP1, LRRN4, CYP26B1, CHKA, NAA16, AQP1, TANC1, SYNM, UBE2C, MUC1, PMEPA1, NUTF2, PKP4, HSPE1, SFMBT2, RAB32, HSP90AB1, UBE2L6, SHANK3, NR1H3, MAPKAPK2, POGLUT3, SKIC2, SFRP2,
GP2, MRPS6, MIS12, SELENON, RPS4XP3, GPX3, CD48, SAMD12, CHORDC1, PCDH17, ARRB1, CSRP1, ENPP5, GALNT2, CRYBG1, MORC4, ZC3H15, SMARCC1, GIT1, GALNT18, RASL11A, SLC38A5, RB1CC1, APBB1, STK33,
RHOG, ITGB1BP1, MKKS, RANBP9, PDPK1, NPC1, ASPN, TAGLN, OPLAH, RPL18, PSMD8, PRG4, CDR2, DNAJA1, BACH2, ADD1, ZNFX1, XTBD1, PHB1, SMAGP, TMC6, CCDC117, ZMYM1, LMO4, CYP1A1,
HMGB1, KAT5, MRC1, DDIT4, CCT7, MANF, BAG3, GPBP1, RRAS, TNFRSF25, SERTAD2, CLCA3P, POR, MEX3B, PSMA4, EGFLAM, NUDT3, HSP90AA1, LUZP1, TGFB3, TEX11, TRAF2, PECAM1, RABAC1, DNTTIP2,
AGAP3, DERL2, HSPA8, GPRIN3, IL5, ELF2, MGAT2, CDKN1A, ROCK2, CCNT1, RDH11, P3H3, GRAP, LRAT, FKBP2, ACTB, MAP7D1, RBMXL2, EHMT2, PLCXD3, GABARAPL1, DUSP14, TK2, MFAP2, LGALS9,
ZBED4, AFG2B, PLEC, PREX1, RNF216, HSPA12B, LRP4, HSPA1A, PRMT5, CRELD2, P4HB, NUDT21, EMCN, REG3G, ELFN1, MSLN, MTA2, USO1, KLF2, TNS2, LTBP4, KCTD10, CD34, FABP5, ID1,
MEF2A, RRAS2, PSMC5, CHTF8, STK16, JOSD1, ERGIC2, ACIN1, PPP1CA, VASP, PSAP, HSPD1, CAMK1, PLIN3, FABP1, MAFG, XIST, KIF5B, JUP, STIP1, RAPGEF5, LAP3, LGMN, CDC42BPB, CCL17,
PUM1, BLCAP, APOE, DNAJB14, CCDC25, PHLDA3, TECR, ATF5, PPP1R14C, SWI5, CACYBP, CBX6, NR1D1, KLF11, CXCR4, RIN2, HSPH1, PFDN1, CCND2, KLHL29, GNB2
